Set: Novobiocin-Na
Species: Homo sapiens
Database: Enrichr library LINCS L1000 Chem Pert Consensus Sigs
Set type: genes differentially expressed after treatment with a drug or compound
Resource: https://maayanlab.cloud/sigcom-lincs/#/Download

Up-regulated or higher (247):
SOX11, ZNF516, ZFHX3, MPST, ALDH2, PDCD6, SLC16A6, PHKA1, FOXO4, KRT10, MME, CPA3, CPM, FABP1, IL13RA2, MAOB, CHPT1, SERPINA5, DNAJC12, WFDC1, GLUL, DOCK4, PECR, ZNF721, ASCL1,
VWA1, FGA, RHEB, F13A1, CADM1, JCHAIN, OGFRL1, SLC24A3, ECI1, FGB, PTK2, KRT23, SEMA3B, CCND2, SPINK1, EYA1, ISG20, IPO7, TUT4, P2RX5, DHTKD1, TIGAR, TOB1, FOXG1, SYT1,
UCHL1, ADGRG2, CHMP2A, UBB, NLGN4X, KRT20, CLCA1, CSF2RA, ITM2C, RARRES1, S100A14, ALDH3A2, CLNS1A, TAGLN, CD9, PLIN3, DEPTOR, MFAP4, MOCOS, FKBP1A, SHB, EHF, BTK, ASRGL1, PLEKHA1,
RPS4Y1, FYB1, NR5A2, PDCD4, ZNF281, CLIC5, SYBU, CEACAM1, LPAR1, CTDSPL, CTBP2, PLA2G2A, MAPK13, SNCA, GAL, TPPP3, GPM6B, FKBP5, TSPAN8, RAB25, ASAP2, MEST, CFD, DDAH1, PADI2,
RBM34, GRK5, SARAF, IGFBP2, APOH, EIF5B, AKIRIN1, FXYD3, POLR2J, HOXC10, TYRP1, PLCB4, ANKRD11, AREG, PROM1, RETREG1, BGN, GNPAT, ADORA2B, CEP170, CDH1, SLC35A3, THAP11, C3, P4HA2,
NAT1, ARL3, GAS6, CST6, PAPSS2, SLC6A8, GAB2, BCL11A, SLC30A1, SCNN1A, CFH, DDX1, MFAP3L, FBXL12, PHKG2, ZBED1, LGALS4, VIL1, FLG, DEFA5, BEX4, ZNF160, LDLRAD4, NPY1R, CLEC11A,
RAB13, TCF7, SLPI, IL7R, LEF1, FGG, ALDH7A1, ST6GALNAC2, RNASET2, PSTPIP2, FCGBP, RWDD3, RNF24, MAOA, DUSP3, NCAM1, IL6ST, DNAJB6, KIAA0040, CA12, BID, PODXL, EPHA2, INSR, CP,
PCSK5, ADCY1, MN1, SPOCK2, TFPI2, CNPY3, TST, RTN1, NT5E, NR2F6, RAB5IF, HOMER2, SEPHS2, MAP7D1, RAPGEF5, IGFBP5, STAT3, CASK, NBPF10, TLR2, ASAH1, PRR11, RASSF2, GPX7, ATP1A2,
HAL, RGCC, ST6GALNAC5, ADGRE2, ACSL5, SCGB2A1, DYNLT1, ID1, RPS6KA2, DYNLT3, S100P, PHC2, EVI5, UGT2B17, LITAF, IFIT3, TTC39A, STK39, DLK1, CFTR, CCDC69, KLK6, SPINT2, SERPINA1, P2RY14,
EPHA3, AGR2, DKK1, EIF1AY, GPC3, CRK, DYNC1H1, ATP8B1, ASPH, CA2, FN1, PRPS2, TIMP1, SERPING1, NPTX2, CALCA, ABCC3, OLFM4, RBM47, ADCY9, CAMK2N1, ADD3

Down-regulated or lower (247):
ABCC5, ABCG2, ACD, ACKR1, ACSS3, ADCY7, ADM, ADRB2, AIM2, AKAP8, AKR1C3, AKR7A2, AKR7A3, ALAD, ALDOA, ALG6, ANXA5, ANXA6, APOBEC3B, ATP2B4, AURKA, AZU1, BAG2, BATF, BCAS3,
BSG, BTN3A3, BUB1, C1S, C2CD2, CAPN6, CAPRIN2, CCNB1, CCNE1, CD36, CD74, CDC42, CDK17, CEP57, CHEK1, CHIC2, CHST2, CNR1, COLEC12, COX16, CRISPLD2, CRYAB, CRYBG1, CRYBG3, CSTA,
CTSZ, CUTA, CYP1B1, DCLK1, DCUN1D4, DPH2, DPYD, DTL, DUSP2, DUSP5, EIF2D, EIF3F, ELANE, ELK3, ELOVL5, ENDOD1, ENPP2, ESD, FAHD2A, FAM117A, FAM3C, FBN2, FBP1, FBXO7, FHL2,
FKBP14, FOLR1, FRY, FUT8, GATM, GCNT1, GEM, GFOD1, GGT1, GLS, GNAS, GPD1L, GPNMB, GSAP, GSTM5, GSTZ1, GTPBP8, GYG1, HACD1, HLA-B, HLA-C, HLA-DMA, HLA-DPA1, HLA-DPB1, HLA-DQA1,
HLA-DRA, HLA-DRB1, HLA-F, HLF, HLTF, HMBS, IKBKB, IKBKE, INTS6, IRF6, ITFG1, ITGA6, ITGB2, JADE2, JUND, KDM3A, KIF14, KIF5C, KLF11, KRT13, LGALS3, LPXN, LRP2, LSM2, LYN,
LYST, MAD1L1, MAFB, MAP3K4, MATN2, MBTPS1, MCOLN1, MMP12, MPP1, MSH2, MSN, MSRA, MTHFD1, MUC1, NAB1, NCK1, NDRG1, NEIL3, NKX3-1, NPR3, NQO1, NR1D2, NUDT11, NUDT9, NUPR1,
NXT2, OLFML2A, OSBPL10, PAN2, PARL, PCMTD2, PENK, PFKL, PHACTR2, PHF11, PIGP, PIK3CD, PLAT, PLBD1, PLK1, PLOD2, PNMA1, POFUT2, POLE2, POMGNT1, PRDX2, PRKCI, PSMB8, PSMB9, PTGER4,
PTN, QSOX1, RALB, RAP2B, RBL2, REXO2, RFC3, RFC5, RHOA, RTL8C, S100A10, S100A12, S100A6, SATB2, SCN3A, SELENBP1, SELL, SFRP1, SLC25A46, SLC2A1, SLC37A4, SLC4A4, SLC7A1, SLC9A6, SNAPC1,
SOHLH2, SPINK2, SPON2, SPP1, SPRR3, SRC, SRGN, STAT6, STC2, STEAP1, STK26, STK32B, STXBP1, SUPV3L1, SYCP2, TARBP1, TARP, TCEAL1, TIMM22, TIMM9, TLE4, TM4SF1, TMEM14A, TMEM176B, TNFAIP6,
TNFRSF21, TNIK, TOR1A, TPK1, TSPAN7, TTC3, TTK, TUBB2A, UBE3C, UBQLN2, UGCG, USP20, UTP14A, VAT1, VGLL4, VIM, VIPAS39, VTCN1, WDR7, WNT5A, ZFP36L1, ZNF512B
